Organism: Homo sapiens
Source: Enrichr library LINCS L1000 Chem Pert
Set type: genes differentially expressed after treatment with a drug or compound
Resource: https://clue.io/

Up-regulated or higher (46):
ACAT2, ADO, BCL11A, BEX1, BTG1, BZW2, CEACAM6, CIAO3, COLEC12, CPA3, CYP51A1, DHCR24, DHCR7, FBN2, FDPS, FHL1, GRN, H2AC25, HBB, HMGCS1, HOPX, IGL, IL7R, KLF4, LAMP3,
NIBAN1, PAPSS2, PDCD4, PHGDH, PIK3C2B, PRKCA, S100A7, S100A8, S100A9, S100P, SCGB1A1, SERINC3, SFTPA2, SFTPC, SLC26A2, SOCS2, SPINK5, SQLE, SSBP2, TENT5A, TMEM47

Down-regulated or lower (25):
ADAMTS5, ARPP19, ASAP2, CAV1, CD74, COMP, DLC1, DLGAP5, DUSP22, FRZB, GOLGA8H, GPX3, HMGB2, HOXB7, ITGB1BP1, MSX1, NUSAP1, ODC1, PRC1, RBP1, RHOB, RRM2, SNX10, TYMS, ZBTB20

Set: LJP007 PC3 24H-AZD4547-10
